Overexpression Proliferation Drivers Mammary GSE109326 1
Homo sapiens, Enrichr library RNAseq Automatic GEO Signatures Human

Study: GSE109326
Set type: genes differentially expressed between conditions of a GEO RNA-seq study

Up-regulated or higher (250):
AIF1L FABP5 SLC2A9 KRT15 MAP7 KIAA0040 DSC2 GSDMA MBP SACK1F BCL11A SORD2P C1orf116 SLC5A1 ABLIM1 COQ8A MMP9 CTSV TRAP1 NEFL CDH1 IL1RN TBC1D4 MARVELD2 RAPGEFL1
FDXR LRP4 SLC7A5 CRCT1 C1QBP DSP MYO5C FXYD3 SPRR2D KRT6B BLNK YBX3 DEPP1 S100A14 CHD7 HAS3 MISP LLGL2 KLK7 ABCA12 TGIF2 PRXL2A DTX4 AK4 MREG
GALNT18 TMEM40 MCCC2 CSTA MICAL2 INPP5D SDCBP2 PPP1R14C STAC F11R MARS2 KLC3 COL17A1 TM7SF3 S100A2 TBC1D30 RDH13 LARGE2 ALDH1A3 PLIN4 FGFR3 CAMSAP3 ESRP1 CDC50B TNFRSF10A
HSPD1 LRAT FBXO2 ST6GAL1 ARHGEF3 EPCAM MYO5B GNAL FAM81A NOTCH1 TRPV3 POLR3G BTG2 CA2 SLC6A15 MARVELD3 BCL7A GRHL3 HES2 KLHL13 RAB25 BICDL1 NBEAL2 ANKRD65 SGPP2
B4GALNT4 CDK18 FAM162A TAF4B COBL ALDH3B2 ADAM8 RAB38 FERMT1 TNFRSF10B BCAM ADGRG1 MAPK13 MACC1 PGF IL1R2 TRIM29 SLC7A8 CKMT1B KRT16 PLA2G4A PLEKHH1 NECTIN4 CYFIP2 ST14
FAT2 COL27A1 SFRP1 NIPAL1 GOLGA7B PRKX IRF6 IGFL3 PAK6 HOOK1 EPPK1 SAA1 HSPA8 KRT18 ARHGEF4 LAMA3 VSNL1 LAD1 SORD RP5-862P8.2 PATJ AP1M2 PKP3 DSG3 ANXA8L1
JPH1 SLC1A3 CA12 KAZN CRYBG2 CDH3 MOB3B GRHL2 ATF3 SLC27A2 CRB3 HOMER2 CNTN1 KRT8 PODXL PROM2 SH2D3A PRSS8 HS6ST2 CKMT1A TSPAN13 CASZ1 LAMB3 TPD52L1 SPATA18
PLEKHA6 CDC42BPG MROH6 SPINT1 BDKRB2 PTAFR MCOLN2 ESRP2 JAG2 LAPTM4B FRAS1 ARC WWC1 PPARGC1B SPINT2 OVOL1 PARD6G PPIF EPHA1 SMPDL3B GLS2 NDRG1 TACSTD2 GJB4 PRR5
MYC ASS1 RGS16 DSCAM MAL2 ARFGEF3 PRRG4 LRATD2 PSTPIP2 EPN3 HEPHL1 CLCA2 CASP14 IGSF9 FGFR2 ARG2 PRKCH SYK SERPINB2 TP53 ARHGAP8 ERBB3 HBEGF SLCO4A1 ZNF385A
RIMS3 GLDC CXCL16 LSR HK2 CDKN1A NKX1-2 CA9 MPZL2 SLPI TP63 RAB11FIP4 STRBP ANKRD22 FRMPD2 NUCLEOLIN DMKN TSPAN1 SPATA13 KCNG1 KRT6A ERVMER34-1 SPRR1B CBLC LYAR

Down-regulated or lower (250):
TSC22D3, MYPN, MFGE8, ORAI2, VCAN, PRRX1, ADAMTS7, TIMP1, PRDM8, IGF2BP3, ABLIM3, LRIG1, VEGFC, COL3A1, ITGA10, CCDC80, CTSB, GSN, MYL9, CD180, ADAM19, F2R, CMKLR1, DPYSL3, IGFBP4,
CDH18, NID1, COL8A1, FZD7, ITGB5, PCDHGB4, SHISA9, COL6A1, MAMDC2, TIPE3, MT2A, PLA2R1, TNS1, PXDN, FOXC2, PCDH9, MEIS3, SERPINH1, PLXDC2, PRKCA, BICC1, CD99L2, TGFB1I1, DAPK1, PTGER4,
COL1A2, TK2, ZBTB16, NAV1, PRR16, COL6A3, ECM1, ROR1, ACKR1, PXDC1, DLC1, FGFR1, GALNT10, CD63, NREP, VIM, SMPD1, THY1, LHFPL6, F2RL2, TP53I11, IGFBP3, FLOT1, MSRB3, CDH11,
IGFBP6, DPYD, TXNDC15, CEMIP, SERTAD4, KCNIP3, TPM1, FHL1, ABI3BP, CNTNAP1, ATP8B2, LPAR1, CSF1, COL1A1, GAS6, NTM, FAM167A, GPNMB, FBLN1, KDELR3, REPS2, LTBP2, SYT11, BPGM, KCNMA1,
PDGFC, ARFGAP3, CCBE1, WNT5B, MAP1A, C1R, SPOCK1, ZCCHC24, BIN1, LTBP1, SIK1, FZD2, ITGA5, APCDD1L, FBLN5, ANXA6, OLFML2A, THSD4, COL4A1, CNRIP1, STAT2, DKK3, PHF19, NLGN2, GADD45B,
CYP1B1, DIXDC1, TNS2, SERPINE2, PRICKLE1, IL1R1, NTN4, CDKN2C, NEGR1, HTR1D, RGL1, KANK2, SLIT3, ARHGEF40, NRP1, SYDE1, CDH2, TIMP2, CAMK2N1, SLIT2, SH3RF3, CRACDL, GREM1, ABCA6, SV2A,
CMKLR2, NT5E, PAK3, ZEB1, HTRA1, SEMA5A, MAP1B, ETV1, NALCN, COL4A2, MMP2, NR2F1, TMSB4X, PARVA, CYBRD1, TRAM2, MAGED2, RPS6KA2, PDGFRB, NNMT, HHIP, SCARA3, FBN1, DKK1, PLPP3,
COL5A2, SPARC, MYLK, CD59, PTX3, CLEC3B, B3GNT9, MMP19, MCAM, SLC8A1, POSTN, LRP1, VSTM2L, AMIGO2, FBXO32, AOX1, LIX1L, GPR176, AXL, PIK3R1, ABHD2, PMP22, COL12A1, FN1, H6PD,
FAM180A, FAM114A1, CADM3, THBS1, SLITRK6, GLT8D2, FAP, IGFBP7, PCDH19, HHAT, PCDHGB5, CYTIP, NEXN, AQP1, DSEL, FSTL1, BGN, MAGED1, NPC2, LAMC1, LMO7, MN1, KCNB1, SNED1, TGFBI,
GDF5, SERPINE1, ADAM9, TCN2, NEBL, FAT4, CCN1, ADAMTS1, PTGER2, S1PR3, TNS3, EML1, SHISAL1, MGLL, TGM2, MLPH, NAV2, CCN2, PRSS23, TFPI2, EMP3, ADGRA2, PCDH7, SDC3, ANXA5
